# Apoptotic Shows Decay Limited GSE104602 1

Organism: Homo sapiens
Source: Enrichr library RNAseq Automatic GEO Signatures Human
Set type: genes differentially expressed between conditions of a GEO RNA-seq study

Up-regulated or higher (250):
ABCA7, ABCC1, ABTB2, AC007192.4, AC007318.5, ADGRF3, ADGRL1, AHDC1, AL513122.1, ANKRD33B, ANO8, ARHGAP33, ARID1A, ATG2A, ATIC, ATN1, ATP13A1, ATXN2L, BAG3, BAHCC1, BBC3, BCAM, BCL3, BCORL1, BICRA,
BIRC3, BTG2, CASKIN2, CBARP, CCDC86, CCDC9B, CCL20, CCN1, CCR10, CD83, CEBPA, CELSR2, CH17-264B6.3, CH17-431G21.1, CHERP, CIC, CIMIP2A, CMIP, CNOT3, CSF1, CSF2, CSK, CSPG4, CXCL1, CXCL2,
CXCL3, CXCL8, CXCR5, DEPP1, DIO3, DLL4, DLX2, DOT1L, DUSP1, DUSP8, EFNA1, EGR1, EGR3, ELF3, ENTREP3, EP400, EPHB3, EPPK1, F8A2, FAM157A, FASN, FBRS, FBRSL1, FOS, FOSB,
FOXJ1, FOXP4, FUS, FUT6, GAA, GABBR1, GARIN4, GPR61, GRIN2D, H1-12P, HCFC1, HCG4P5, HDAC10, HELZ2, HEXIM1, HMBS, HSPG2, HTR2B, IDUA, IFFO1, IL7, INF2, IQSEC1, IRF1, JUNB,
JUND, KDM6B, KMT2B, KMT2D, KRT8P9, KSR2, LENG8, LRCH4, LRFN3, LRRC25, LSM10, LTBP3, LTBP4, MAFA, MAFB, MAP1S, MAP3K8, MCMDC2, MEGF6, MEGF8, MICAL3, MIDN, MLXIP, MLXIPL, MTCL2,
MUC22, MYO1G, MYRF, N4BP3, NANOS1, NBEAL2, NCOR2, NDUFB4P11, NFIC, NFIX, NFKB2, NFKBIA, NFKBIZ, NHSL3, NLGN2, NOTCH1, NPRL3, NPTXR, NRARP, NUAK2, OBSCN, OR13H1, OR51A10P, OR51I2, OR52D1,
OR7A19P, OVOL1, PACS1, PAK4, PCBP1, PCNX3, PDE4A, PDHA1P1, PIEZO1, PIP5K1C, PKD1P1, PKD1P5, PLBD2, PLK3, PLXNA3, PNRC1, POLR2A, POM121, POM121C, PPDPF, PRMT2IP, PRR12, PRR14, PRRC2A, PTPN23,
RAB11B, RAI1, RAVER1, RERE, REXO1, RFX1, RGL3, RIPOR1, RND1, RNF207, RNPEPL1, RP1-261D10.1, RP11-161H23.10, RP11-20I23.1, RP11-2C24.9, RP11-618P17.4, RP11-637O19.3, RP11-727F15.14, RP11-779O18.2, RP11-958N24.1, RPL3L, RPS16, SBK1, SCAF1, SCAF4,
SELENON, SETD1A, SF3A1, SF3A2, SGK1, SIX5, SKI, SLC12A7, SLC7A5P1, SLC7A5P2, SMARCA4, SMG1P1, SMG1P3, SMG1P4, SMG1P5, SNAI1, SNX18P3, SNX32, SOCS1, SPEN, SRCAP, SRRM2, TGFB1, TICAM1, TNF,
TNFAIP2, TNFAIP3, TNRC18, TOB1, TRAPPC9, TRRAP, ULK1, VPS9D1, WDR90, WNT10A, ZC3H12A, ZC3H3, ZC3H4, ZDHHC8, ZFP36, ZFP36L2, ZFPM1, ZMIZ1, ZMIZ2, ZNF142, ZNF296, ZNF503, ZNF628, ZNF703, ZNF865

Down-regulated or lower (250):
CANX, GMFB, LPGAT1, SNX6, PSMD10, SRP54, CMTM6, NUDT21, GNG12, CEP20, SLC35D1, GAS2L3, RBM27, MINPP1, ZNF511-PRAP1, EIF3E, CAPZA2, CWF19L1, ENPP4, NEDD1, YES1, TWF1, DERL1, SEC23B, PLRG1,
ACSL4, DESI2, OSGIN2, TMTC3, HMMR, DPY19L1, HSPA9, CPNE3, PCGF5, OMA1, CTC-360G5.8, TMED10, ZBTB41, CYP51A1, RAB8B, PRKAR1A, VMA21, IER3IP1, LMAN1, AC008074.1, LEPROTL1, SAMTOR, SAR1A, YIPF6, NUTM2E,
POLR3G, DNAJB14, EPRS1, SKA2, CSDE1, TRAM1, SCAMP1, COPS2, PON2, LARS1, MEST, ZHX1-C8orf76, TMEM59, HIGD1A, GOLT1B, ARMCX7P, BROX, GPAM, VAMP7, GABPA, STAG2, TSN, GDI2, PPP1CB, MMADHC,
SLC18B1, MSMO1, ABHD10, QRSL1, ITGB1, UBE4A, ETV1, NOC3L, ZMPSTE24, TIPRL, OGFOD1, PTER, SSR3, RDX, AQR, COPB1, RANBP2, RO60, NDFIP2, PTBP3, NUDT12, C5orf15, ZNF28, C5orf22, SLC30A7,
ACTR3, GTF3C3, TM9SF2, RGPD6, RECQL, AC254952.1, SMARCAD1, CDC42, DENR, CLOCK, ATP13A3, GALNT1, STT3B, SLC25A46, CD47, ACSL5, MBOAT2, SDHD, TBL1XR1, IARS1, RPE, ZDHHC20, VPS35, GPR180, CHMP2B,
MFSD1, DCLRE1A, UHMK1, SELENOI, TMED2, TARS1, PHTF2, TMEM209, STT3A, IDH1, SLC39A9, MIB1, ARMC1, RNF20, LBR, IQGAP1, TMCO1, NBN, RRM2B, TAF9B, ALG5, AL031664.1, RIMOC1, FKTN, CPSF3,
MAGT1, SET, H4C8, VBP1, SCOC, MAK16, CTNNAL1, SCARB2, GTF2H3, RB1, AL135745.1, SLC25A24, RP11-62J1.3, MAL2, SEC23A, SEC22C, HADHB, UBR2, ASNSD1, ATP5F1AP2, USO1, MOSPD1, WASHC4, CASP3, HSD17B11,
LTA4H, CTC-432M15.3, DCPH1, HLTF, PAFAH1B2, TBC1D23, ADAM9, TMBIM6, CMPK1, CLDN12, RFK, AAGAB, NUP43, MTIF2, OR2A20P, AC008810.1, IL13RA1, TRUB1, TSNAX, LIN7C, MZT1, EIF2S1, SELENOT, RRN3, SMAD5,
G3BP2, ELMOD2, PARP4, TMEM87A, ABCE1, PRELID3B, MTMR6, NIPA2, STK38L, LYPLA1, RAB3GAP1, MRPS10, TRAPPC13, RAB2A, API5, CDC42SE2, RP11-134F2.8, BZW1P2, NUCKS1, JKAMP, GNG10, ARL1, FOXN2, CALU, DPY19L4,
SPCS3, BZW1, RHEB, UBA3, RP11-98J23.2, TMX3, ARB2A, UBA6, ABI1, SLC25A32, GPX8, PIGK, CEPT1, RAP1GDS1, MED23, POLR2B, CTD-2287O16.1, LNPK, NRAS, ERGIC2, OSBPL8, TMEM33, SEPTIN7, BCAP29, TMEM38B

Study: GSE104602
